Organism: Homo sapiens
Source: Harmonizome dataset Tahoe Therapeutics Tahoe 100M Perturbation Atlas
Set type: drug perturbation
Association: gene-drug perturbation associations by differential expression of gene following drug perturbation
Measurement: gene expression by RNA-seq

Increased expression (100):
- HSP90AA1 (heat shock protein 90 alpha family class A member 1)
- HSPA8 (heat shock protein family A (Hsp70) member 8)
- PTMA (prothymosin alpha)
- B3GALNT2 (beta-1,3-N-acetylgalactosaminyltransferase 2)
- DDX5 (DEAD-box helicase 5)
- CCND1 (cyclin D1)
- HNRNPA2B1 (heterogeneous nuclear ribonucleoprotein A2/B1)
- TFRC (transferrin receptor)
- HSPH1 (heat shock protein family H (Hsp110) member 1)
- ARID4B (AT-rich interaction domain 4B)
- EGR1 (early growth response 1)
- SDK1 (sidekick cell adhesion molecule 1)
- NFAT5 (nuclear factor of activated T cells 5)
- DIAPH1 (diaphanous related formin 1)
- TOP1 (DNA topoisomerase I)
- LOC102724023 (glutamine amidotransferase class 1 domain containing 3B)
- WAC (WW domain containing adaptor with coiled-coil)
- PUM2 (pumilio RNA binding family member 2)
- IGF2BP2 (insulin like growth factor 2 mRNA binding protein 2)
- EIF4G2 (eukaryotic translation initiation factor 4 gamma 2)
- RCOR1 (REST corepressor 1)
- ANLN (anillin, actin binding protein)
- USP9X (ubiquitin specific peptidase 9 X-linked)
- LDHA (lactate dehydrogenase A)
- SLC5A3 (solute carrier family 5 member 3)
- HNRNPU (heterogeneous nuclear ribonucleoprotein U)
- RAB7A (RAB7A, member RAS oncogene family)
- ERO1B (endoplasmic reticulum oxidoreductase 1 beta)
- OSBPL8 (oxysterol binding protein like 8)
- SFPQ (splicing factor proline and glutamine rich)
- ATP13A3 (ATPase 13A3)
- SIK3 (SIK family kinase 3)
- DNAJB1 (DnaJ heat shock protein family (Hsp40) member B1)
- ARIH1 (ariadne RBR E3 ubiquitin protein ligase 1)
- RBP1 (retinol binding protein 1)
- DNAJB6 (DnaJ heat shock protein family (Hsp40) member B6)
- LUC7L3 (LUC7 like 3 pre-mRNA splicing factor)
- SMURF2 (SMAD specific E3 ubiquitin protein ligase 2)
- CBFB (core-binding factor subunit beta)
- COBL (cordon-bleu WH2 repeat protein)
- MKLN1 (muskelin 1)
- PPP6R3 (protein phosphatase 6 regulatory subunit 3)
- NUP58 (nucleoporin 58)
- KRT18 (keratin 18)
- TPT1 (tumor protein, translationally-controlled 1)
- ZFAND3 (zinc finger AN1-type containing 3)
- ASH1L (ASH1 like histone lysine methyltransferase)
- MKI67 (marker of proliferation Ki-67)
- IPO7 (importin 7)
- HSP90AB1 (heat shock protein 90 alpha family class B member 1)
- CAMTA1 (calmodulin binding transcription activator 1)
- PSME4 (proteasome activator subunit 4)
- PTGES3 (prostaglandin E synthase 3)
- MEMO1 (mediator of cell motility 1)
- ARHGAP26 (Rho GTPase activating protein 26)
- SON (SON DNA and RNA binding protein)
- JUN (Jun proto-oncogene, AP-1 transcription factor subunit)
- ATP1A4 (ATPase Na+/K+ transporting subunit alpha 4)
- MED13 (mediator complex subunit 13)
- SENP5 (SUMO specific peptidase 5)
- CCNL1 (cyclin L1)
- MRPS6 (mitochondrial ribosomal protein S6)
- ANO1 (anoctamin 1)
- CHD1 (chromodomain helicase DNA binding protein 1)
- KDM6A (lysine demethylase 6A)
- MAPRE1 (microtubule associated protein RP/EB family member 1)
- GPR137B (G protein-coupled receptor 137B)
- SPAG9 (sperm associated antigen 9)
- TBL1XR1 (TBL1X/Y related 1)
- TUBB4B (tubulin beta 4B class IVb)
- HNRNPH1 (heterogeneous nuclear ribonucleoprotein H1)
- EZH2 (enhancer of zeste 2 polycomb repressive complex 2 subunit)
- TMSB10 (thymosin beta 10)
- ZNF207 (zinc finger protein 207)
- POTEF (POTE ankyrin domain family member F)
- DYRK1A (dual specificity tyrosine phosphorylation regulated kinase 1A)
- RBM25 (RNA binding motif protein 25)
- HNRNPM (heterogeneous nuclear ribonucleoprotein M)
- ZEB1 (zinc finger E-box binding homeobox 1)
- DDX3X (DEAD-box helicase 3 X-linked)
- KRT8 (keratin 8)
- BCLAF1 (BCL2 associated transcription factor 1)
- PMEPA1 (prostate transmembrane protein, androgen induced 1)
- YY1 (YY1 transcription factor)
- PSPC1 (paraspeckle component 1)
- NUFIP2 (nuclear FMR1 interacting protein 2)
- ACTG1 (actin gamma 1)
- PUM1 (pumilio RNA binding family member 1)
- CNOT1 (CCR4-NOT transcription complex subunit 1)
- LMNA (lamin A/C)
- DHX15 (DEAH-box helicase 15)
- EP300 (EP300 lysine acetyltransferase)
- HNRNPH3 (heterogeneous nuclear ribonucleoprotein H3)
- AGPAT5 (1-acylglycerol-3-phosphate O-acyltransferase 5)
- UBE2G1 (ubiquitin conjugating enzyme E2 G1)
- TENT4A (terminal nucleotidyltransferase 4A)
- SQSTM1 (sequestosome 1)
- GATAD2A (GATA zinc finger domain containing 2A)
- KPNA4 (karyopherin subunit alpha 4)
- RSRC2 (arginine and serine rich coiled-coil 2)

Decreased expression (100):
- GAPDH (glyceraldehyde-3-phosphate dehydrogenase)
- ROBO2 (roundabout guidance receptor 2)
- ROBO1 (roundabout guidance receptor 1)
- HSP90B1 (heat shock protein 90 beta family member 1)
- SYT1 (synaptotagmin 1)
- NKD1 (NKD inhibitor of Wnt signaling pathway 1)
- ITPR2 (inositol 1,4,5-trisphosphate receptor type 2)
- ATXN1 (ataxin 1)
- SEMA3A (semaphorin 3A)
- MGAT5 (alpha-1,6-mannosylglycoprotein 6-beta-N-acetylglucosaminyltransferase)
- AKAP9 (A-kinase anchoring protein 9)
- PDE4D (phosphodiesterase 4D)
- DST (dystonin)
- TTC3 (tetratricopeptide repeat domain 3)
- RERE (arginine-glutamic acid dipeptide repeats)
- SBF2 (SET binding factor 2)
- CEMIP2 (cell migration inducing hyaluronidase 2)
- MAML2 (mastermind like transcriptional coactivator 2)
- RUNX1 (RUNX family transcription factor 1)
- SLC2A3 (solute carrier family 2 member 3)
- P4HA1 (prolyl 4-hydroxylase subunit alpha 1)
- OXR1 (oxidation resistance 1)
- KIZ (kizuna centrosomal protein)
- UTRN (utrophin)
- DSPP (dentin sialophosphoprotein)
- LRBA (LPS responsive beige-like anchor protein)
- MORF4L2 (mortality factor 4 like 2)
- ZBTB20 (zinc finger and BTB domain containing 20)
- PCLO (piccolo presynaptic cytomatrix protein)
- ESYT2 (extended synaptotagmin 2)
- PDE8A (phosphodiesterase 8A)
- ZMYND8 (zinc finger MYND-type containing 8)
- EZR (ezrin)
- PROX1 (prospero homeobox 1)
- AOPEP (aminopeptidase O (putative))
- MACC1 (MET transcriptional regulator MACC1)
- ABHD2 (abhydrolase domain containing 2, acylglycerol lipase)
- PTPN14 (protein tyrosine phosphatase non-receptor type 14)
- MYCBP2 (MYC binding protein 2)
- TXNIP (thioredoxin interacting protein)
- EEF2 (eukaryotic translation elongation factor 2)
- KDM4C (lysine demethylase 4C)
- ARHGEF12 (Rho guanine nucleotide exchange factor 12)
- RPS6 (ribosomal protein S6)
- GFPT1 (glutamine--fructose-6-phosphate transaminase 1)
- PCCA (propionyl-CoA carboxylase subunit alpha)
- NDRG1 (N-myc downstream regulated 1)
- PIBF1 (progesterone immunomodulatory binding factor 1)
- MBNL2 (muscleblind like splicing regulator 2)
- MBD5 (methyl-CpG binding domain protein 5)
- PHF21A (PHD finger protein 21A)
- SEC31A (SEC31 homolog A, COPII component)
- CDKAL1 (CDKAL1 threonylcarbamoyladenosine tRNA methylthiotransferase)
- SMYD3 (SET and MYND domain containing 3)
- WDFY2 (WD repeat and FYVE domain containing 2)
- PHLDA1 (pleckstrin homology like domain family A member 1)
- PRELID2 (PRELI domain containing 2)
- MAN1A1 (mannosidase alpha class 1A member 1)
- P4HB (prolyl 4-hydroxylase subunit beta)
- PTEN (phosphatase and tensin homolog)
- TNS3 (tensin 3)
- CANX (calnexin)
- GCC2 (GRIP and coiled-coil domain containing 2)
- HDAC8 (histone deacetylase 8)
- PGK1 (phosphoglycerate kinase 1)
- EFNB2 (ephrin B2)
- COPB1 (coat protein complex I subunit beta 1)
- AVL9 (AVL9 cell migration associated)
- TBC1D22A (TBC1 domain family member 22A)
- TBC1D5 (TBC1 domain family member 5)
- EPB41 (erythrocyte membrane protein band 4.1)
- SPRED2 (sprouty related EVH1 domain containing 2)
- PRAG1 (PEAK1 related, kinase-activating pseudokinase 1)
- ACBD3 (acyl-CoA binding domain containing 3)
- HDAC4 (histone deacetylase 4)
- WWOX (WW domain containing oxidoreductase)
- TMCC1 (transmembrane and coiled-coil domain family 1)
- RALGAPA2 (Ral GTPase activating protein catalytic subunit alpha 2)
- CD46 (CD46 molecule)
- TAF15 (TATA-box binding protein associated factor 15)
- COG5 (component of oligomeric golgi complex 5)
- ERRFI1 (ERBB receptor feedback inhibitor 1)
- LMO7 (LIM domain 7)
- ZNF638 (zinc finger protein 638)
- RPS3 (ribosomal protein S3)
- BRWD3 (bromodomain and WD repeat domain containing 3)
- AP3B1 (adaptor related protein complex 3 subunit beta 1)
- SNTB1 (syntrophin beta 1)
- FOXP1 (forkhead box P1)
- GOLGB1 (golgin B1)
- RASSF6 (Ras association domain family member 6)
- UBAC2 (UBA domain containing 2)
- RPL7 (ribosomal protein L7)
- GOLGA4 (golgin A4)
- PRKAA2 (protein kinase AMP-activated catalytic subunit alpha 2)
- GARS1 (glycyl-tRNA synthetase 1)
- CCDC82 (coiled-coil domain containing 82)
- YEATS2 (YEATS domain containing 2)
- VGLL4 (vestigial like family member 4)
- ANK3 (ankyrin 3)

Gene set: Ouabain (Octahydrate)_SW480
Ouabain (Octahydrate) perturbation in SW480 cell line (Tahoe Therapeutics)
